Organism: Mus musculus
Source: Enrichr library Ligand Perturbations from GEO
Set type: genes differentially expressed after treatment with a ligand
Resource: http://www.ncbi.nlm.nih.gov/geo/

Up-regulated or higher (320):
Ifi202b, Actg2, Peli1, Ell2, Nup54, Sla, Mrfap1, Akt2, Tnf, Tle3, Ppia, Ccr1, Gar1, Hnrnpk, Trnt1, Bcat1, Tgfb1, Rps16-ps2, Lrrc59, Rela, Fbl, Ptprcap, Gadd45b, Actr2, Gch1,
Traf5, Ggta1, Bcl10, Gimap4, Slc7a5, Psma6, Hspd1, Eif1, Tec, Dstn, Sod1, Ccl4, Spg21, Srsf9, Il1rl1, Hif1a, Egr2, Hsph1, Hnrnpa2b1, Arglu1, Gm15772, Rrs1, Tent5c, Tymp, Atp1b3,
Eif3d, Stbd1, Apbb1ip, Ctla4, Hspa5, Ap1s1, Eif1a, Daxx, Cdk8, Prkar1a, H2-T13, Slc3a2, Gm7334, Vapa, Stk40, Ppif, Id2, Trav9d-3, Il3, Adprm, Cflar, Btg1, Cct7, Il10, Pno1,
Rassf5, Naca, Hnrnph1, Il6, Rnf149, Tgtp1, Arf1, Cish, Top1, Rars1, Hnrnpl, Ago2, Lag3, Il5, Il13, Ptger4, Tpm4, Ube2s, Tsr1, Rps19, Uba2, Chmp4b, Hccs, Rrp9, Gata3,
Rps3a1, Pabpc1, Ier2, Gspt1, Dnttip2, Rpl41, Mtpn, Bcl2a1d, H3f3b, Tmed9, Pdrg1, Pth, Notch1, Ndfip1, Cst7, Slfn2, Hsp90ab1, Srsf6, Actb, Csf1, Nifk, Il4, Surf2, Ppp4c, Gtf2a1,
Rnf19b, Hnrnpll, Psmd14, Tmsb4x, Areg, Eif6, Dnajc2, Rps23, Slc25a19, Jund, GM19558, Ptpn1, Gsn, LOC100504882, Atp6v0c, Iigp1, Nop16, Hspa9, Sh2d2a, Rps26, Wls, Ccl7, Wdr77, Eif3g, Usp18,
Psma5, Rab5if, Rps2, Alcam, Gorasp2, Cnbp, B2m, Mthfs, Ifih1, Atp6v1h, Cdkn1a, Ddx18, Ptch1, Brix1, Aifm1, Ca2, Rps3, Tes, Kras, Ifitm3, Kcnn4, Ptp4a2, Bmi1, Strap, Bcl2l1,
Rpl37, Rsl1d1, Rps18-ps6, Manf, Bud31, Gpd2, Gtpbp4, Paxbp1, Utp4, LOC100045848, Map2k3, Gm7367, Eif2s1, Septin7, Gm11353, Gabarapl1, Tomm7, Senp3, Igtp, Tmsb10, Cd28, Srsf2, Psat1, Rpl7a, Hsd17b12,
Eif4a1, Cct4, Atp6v0a2, Sft2d1, Dnajb6, Cox7b, Vps29, H2-T22, Ifi47, Psmb3, Etf1, Ptpn22, Eif3m, Dok2, Pomp, Mrps2, Isg15, F2r, Ahcyl1, Serp1, Sqle, Cytip, Ogfr, Prmt1, Skic8,
Sec61a1, Copa, Nfkbia, Atf4, Vmp1, Chd1, Rpl19, Emg1, Rcl1, Ccr8, Ccl1, Utp3, Nampt, Surf4, H2-K1, M6pr-ps, Rpl7, Cltc, Ptma, Atp5f1a, Csn1s1, Psmc6, Fpgs, Crem, Degs1,
Glrx3, Tax1bp1, Ybx1, Rps4x, Mdfic, Snu13, Rpl3, Cript, Atp6v1c1, Kctd12, Ywhaz, Psmd12, Tiparp, Ube2n, Gnai3, Mapk6, Zfand5, Atp6v0b, Morf4l2, Golph3, Tra2b, Zap70, Lcp2, Cd53, Tank,
U2af2, Clic4, Cbfb, B3gnt2, Nop2, Dusp6, Ccnd2, Ppp2r5c, Ostc, Rpl27a, Ifi35, Fkbp1a, Psmd8, Chd4, Hspa8, Agfg1, Rpl37a, Itk, Hspe1, Evi2a, Psma3, Erdr1x, Txnl4a, Phlda1, Ptprc,
Srgn, Mela, Gsk3a, Tnfsf8, Bri3, Vasp, Lsm8, Nucleolin, Zfpm1, Furin, Ppp2r5a, Rbbp7, Rnasek, Psma4, Fbxw11, Shisa5, Nab2, Pim3, Npm1, Nfkb1

Down-regulated or lower (280):
Galnt2, Atf1, Irf4, Mcm2, Tubb5, Ccnd3, Ergic3, Fli1, Rpl22l1, Cd164, Gnai2, Tsc22d4, Mllt3, Emp3, Ppp1cc, Scd2, Cpt1a, Rnaset2a, Tmpo, Nek7, Gpi1, Irak1, Aco2, Ssna1, Alad,
Tmod3, Gpx4, Rpa1, Polr2g, Ech1, Psmb8, Tspan32, Ctla2a, Ddit4, Tmem160, Tuba1c, Rnf167, Tkt, Mrpl51, Gapdh, Sae1, Grcc10, Dguok, Numa1, Tk1, Dnajc9, Rabac1, Eno1b, Rpl28, Mt3,
Hsp90aa1, Rpl34, Npc2, Tspo, Cd37, Eid1, Ezh2, Ccnb2, Cmtm7, Cyb5a, Fxyd5, Ptpn9, Inppl1, Arhgap45, S100a10, Dpm3, Cbx4, Socs1, Txn1, Cd48, Park7, Mcm5, Cd3g, Akr1a1, Slbp,
Anp32a, Prr13, Aldoa, Myl12b, Fam162a, Pdha1, Pgk1, Hip1r, H2ac6, Baz1b, AW112010, Pdia3, Tap1, Serpinf1, H2az1, Rpl21, Rps7, Aurkb, Atraid, Arln, H2-D1, Ctss, Eef2, Stat1, Sumo3,
Cdc42se2, Smdt1, Pgm2, Wipf1, Pkm, Cdca7, Myl12a, Dctpp1, Coro1a, Psmb9, Mrpl24, Cyp11a1, Il1r2, Glrx, Ccng2, Coa3, Polr2l, Prc1, Rhox5, Selenoh, Rab8a, Bnip3, Swi5, Rpl18, Usp5,
Slc25a15, Etnk1, Thumpd3, Arl5a, Tph1, St8sia4, Dazap2, Irgm2, Rpsa-ps10, Glipr2, Dck, Il2ra, Mrpl18, Sema4d, Itm2b, Dennd5a, Nherf1, Mcm7, Dnajc8, Il4ra, Ndufs5, Ctsd, Serinc3, Ubb, Septin9,
Psph, Pnrc2, Lgmn, Rgs14, Tmem223, Tcea1, Laptm5, Lgals3bp, Fam107b, Lamtor4, Auh, Romo1, Rps28, Mt2, Nusap1, Rbl1, Nop10, Wbp1, Dtl, Rpl10, Brk1, Ube2r2, Egln1, Rpl6, Lbr,
Fabp5, Atp5mj, Gnb2, Rack1, Ehmt2, Itm2c, Fth1, Elob, Ccnb1, Penk, Plp2, Tmem106c, Pgls, Kif22, Hypk, Hint1, Cfl1, Dpf2, Vars1, Psmb10, Phyh, Rfc2, Cd47, Ugdh, H2-K2,
Itgb7, AIM1, Ctsh, Rpl8, Cdc6, Sfxn1, Gstp1, Rnf181, Arpc1b, Rad21, Kmt2e, Selplg, Hdgf, MARC2, Trim28, Pcna, Rpl5, Zmynd11, Rps6, Arl6ip5, S100a6, Ldha, Fen1, Cnn2, Atp6v0e,
Babam2, Cpne3, Rps5, Cnpy2, Dscaml1, Laptm4a, Arhgdib, S100a13, H2-L, Elovl5, Cdca7l, Lta4h, Slc66a3, H2-D4, Rac1, Pltp, Cdkn2c, Gbp7, Ly6a, Rpl36, Tpi1, Mt1, 2600001M11Rik, Mbnl1, Rps15a,
Mxd4, Adh5, Ssrp1, Slain1, Cyfip2, Tiprl, Trpv2, Mrpl35, Slc35d1, Adprh, Cks2, Aimp1, Wnk1, Mcm3, 1700097N02Rik, Snx6, Gm6570, Rad50, Arhgdia, Cdc42se1, Rps27rt, Atp5if1, Tagln2, Myb, Rnf145,
Tmx2, Prkacb, Ptdss1, Was, Hsp90b1

Set: neuromedin U_mouse_type-2 Th cell line D10.G4.1_GDS882_ligand:20
Study: GDS882
